Organism: Homo sapiens
Source: Enrichr library LINCS L1000 Chem Pert
Set type: genes differentially expressed after treatment with a drug or compound
Resource: https://clue.io/

Up-regulated or higher (59):
HIC2 SMC1A CACNA1D DSG2 CACYBP CCL17 ATXN10 CEP57 OGDH CLPX LINC01565 NPTN HSD17B12 GZMK CLTA CBFA2T2 DICER1 ECEL1 CTF1 ASPH TBKBP1 COCH NAXD ARHGAP28 DOCK9
TAF1D CD6 DLGAP4 BRCA2 C6orf47 CDK10 ZWILCH CDK16 ZWINT HFE BATF POU5F1P4 DR1 NOTCH1 APOC4 ABCC6 ASGR2 AGO2 ASB8 BDH2 CR2 CD55 CIZ1 NOLC1 BAZ2A
ARID4B CRISP1 ATAD2 CA12 CLCN7 GOLGB1 GHR AMOT GGA2

Down-regulated or lower (29):
AHNAK, ATG9A, ATP2A3, BID, CDK5RAP3, CEP135, CHD3, CPNE6, CPOX, CREB3L1, DSP, GATA3, IMPG1, ITSN1, KLRC3, L1CAM, LSM14A, NOP14-AS1, NPEPL1, PCBD1, PKLR, PPP1R14B, REEP4, RPA1, RREB1,
SOX11, TNFRSF25, TXNRD1, WASHC3

Gene list: CPC005 A375 24H-dilazep dihydrochloride-10.0
